CPC004 HA1E 24H-sertraline hydrochloride-10.0
Homo sapiens, Enrichr library LINCS L1000 Chem Pert

Set type: genes differentially expressed after treatment with a drug or compound
Resource: https://clue.io/

Up-regulated or higher (115):
- CFAP45 (cilia and flagella associated protein 45)
- ALDH9A1 (aldehyde dehydrogenase 9 family member A1)
- ZXDC (ZXD family zinc finger C)
- KDM4A (lysine demethylase 4A)
- CLEC11A (C-type lectin domain containing 11A)
- GABPB1 (GA binding protein transcription factor subunit beta 1)
- GYS1 (glycogen synthase 1)
- DLGAP1 (DLG associated protein 1)
- NOTCH1 (notch receptor 1)
- SMC1A (structural maintenance of chromosomes 1A)
- ZNHIT6 (zinc finger HIT-type containing 6)
- ABI2 (abl interactor 2)
- CA12 (carbonic anhydrase 12)
- HUS1 (HUS1 checkpoint clamp component)
- DLGAP4 (DLG associated protein 4)
- APOE (apolipoprotein E)
- ABL1 (ABL proto-oncogene 1, non-receptor tyrosine kinase)
- ALDOA (aldolase, fructose-bisphosphate A)
- ZNF79 (zinc finger protein 79)
- DSG2 (desmoglein 2)
- EP400 (E1A binding protein p400)
- ZNF787 (zinc finger protein 787)
- ERGIC3 (ERGIC and golgi 3)
- ITGAM (integrin subunit alpha M)
- TCP10L3 (t-complex 10 like 3 (pseudogene))
- STK10 (serine/threonine kinase 10)
- KCNMA1 (potassium calcium-activated channel subfamily M alpha 1)
- CLASP2 (cytoplasmic linker associated protein 2)
- CCL17 (C-C motif chemokine ligand 17)
- ITGBL1 (integrin subunit beta like 1)
- RPL39L (ribosomal protein L39 like)
- OSGIN1 (oxidative stress induced growth inhibitor 1)
- NPAS2 (neuronal PAS domain protein 2)
- KCNA2 (potassium voltage-gated channel subfamily A member 2)
- IFNW1 (interferon omega 1)
- ARHGAP6 (Rho GTPase activating protein 6)
- DNAJC9 (DnaJ heat shock protein family (Hsp40) member C9)
- DPT (dermatopontin)
- MTHFR (methylenetetrahydrofolate reductase)
- ASGR2 (asialoglycoprotein receptor 2)
- TAF6 (TATA-box binding protein associated factor 6)
- NFATC3 (nuclear factor of activated T cells 3)
- IQSEC3 (IQ motif and Sec7 domain ArfGEF 3)
- UBE2C (ubiquitin conjugating enzyme E2 C)
- ACSF2 (acyl-CoA synthetase family member 2)
- ZNHIT2 (zinc finger HIT-type containing 2)
- CD84 (CD84 molecule)
- GMNN (geminin DNA replication inhibitor)
- PGGHG (protein-glucosylgalactosylhydroxylysine glucosidase)
- ARHGAP28 (Rho GTPase activating protein 28)
- GPR12 (G protein-coupled receptor 12)
- FRS2 (fibroblast growth factor receptor substrate 2)
- TRIM2 (tripartite motif containing 2)
- PLS1 (plastin 1)
- TANC2 (tetratricopeptide repeat, ankyrin repeat and coiled-coil containing 2)
- GOLGA2 (golgin A2)
- GSTZ1 (glutathione S-transferase zeta 1)
- DTX2 (deltex E3 ubiquitin ligase 2)
- DICER1 (dicer 1, ribonuclease III)
- TAX1BP1 (Tax1 binding protein 1)
- TAPBPL (TAP binding protein like)
- ACOX1 (acyl-CoA oxidase 1)
- PMAIP1 (phorbol-12-myristate-13-acetate-induced protein 1)
- DHX9 (DExH-box helicase 9)
- WSB1 (WD repeat and SOCS box containing 1)
- CLEC1B (C-type lectin domain family 1 member B)
- ATXN1 (ataxin 1)
- L1CAM (L1 cell adhesion molecule)
- ZNF329 (zinc finger protein 329)
- ZWILCH (zwilch kinetochore protein)
- CDK2 (cyclin dependent kinase 2)
- BRCA2 (BRCA2 DNA repair associated)
- CRK (CRK proto-oncogene, adaptor protein)
- FGFR2 (fibroblast growth factor receptor 2)
- ZWINT (ZW10 interacting kinetochore protein)
- ASB4 (ankyrin repeat and SOCS box containing 4)
- ZXDB (zinc finger X-linked duplicated B)
- ZNF783 (zinc finger protein 783)
- G3BP2 (G3BP stress granule assembly factor 2)
- CD40 (CD40 molecule)
- CHRDL1 (chordin like 1)
- NAXD (NAD(P)HX dehydratase)
- MSH6 (mutS homolog 6)
- HOXB8 (homeobox B8)
- GNB5 (G protein subunit beta 5)
- FN1 (fibronectin 1)
- KRT31 (keratin 31)
- TCTA (T cell leukemia translocation altered)
- CDK4 (cyclin dependent kinase 4)
- IFNA14 (interferon alpha 14)
- BATF (basic leucine zipper ATF-like transcription factor)
- TRIM13 (tripartite motif containing 13)
- CDHR1 (cadherin related family member 1)
- CRISP3 (cysteine rich secretory protein 3)
- ARID3B (AT-rich interaction domain 3B)
- CBFA2T2 (CBFA2/RUNX1 partner transcriptional co-repressor 2)
- CEP76 (centrosomal protein 76)
- ZNHIT3 (zinc finger HIT-type containing 3)
- HTR5A (5-hydroxytryptamine receptor 5A)
- CLPX (caseinolytic mitochondrial matrix peptidase chaperone subunit X)
- CD4 (CD4 molecule)
- ELP4 (elongator acetyltransferase complex subunit 4)
- PPFIBP1 (PPFIB scaffold protein 1)
- ERG28 (ergosterol biosynthesis 28 homolog)
- LMO4 (LIM domain only 4)
- AVIL (advillin)
- IFT81 (intraflagellar transport 81)
- CCDC144A (coiled-coil domain containing 144A)
- CACYBP (calcyclin binding protein)
- TALDO1 (transaldolase 1)
- MAPRE3 (microtubule associated protein RP/EB family member 3)
- AMZ2 (archaelysin family metallopeptidase 2)
- PTK2B (protein tyrosine kinase 2 beta)
- CLCN7 (Cl-/H+ antiporter 7)
- BLCAP (BLCAP apoptosis inducing factor)

Down-regulated or lower (50):
ABHD2 ACAA2 ADAM17 AKT1 ANXA11 AP3D1 APBB2 ARHGDIA ARID5B ASIC2 B3GALT2 BCR BMAL1 CCL18 CCND2 CDC14B CDKN2D CFLAR CLDN7 COPZ1 CREBL2 DKFZP434A062 EIF2S2 ELOC EPB41L1
ETV3 EXT2 GAPDH GORASP2 HFE HMGCS1 KCND2 KCTD5 LAMC3 MCUR1 MYDGF NKAPD1 NOLC1 NRIP1 NTRK2 PTPRC PUM2 RETREG2 REX1BD RGS2 SLC5A6 SLCO5A1 TBX19 XBP1 ZNF10
